COPS6
Homo sapiens, Harmonizome dataset CM4AI KOLF21J CRISPRi Gene Perturbation Atlas

COP9 signalosome subunit 6. The protein encoded by this gene is one of the eight subunits of COP9 signalosome, a highly conserved protein complex that functions as an important regulator in multiple signaling pathways. The structure and function of COP9 signalosome is similar to that of the 19S regulatory particle of 26S proteasome. COP9 signalosome has been shown to interact with SCF-type E3 ubiquitin ligases and act as a positive regulator of E3 ubiquitin ligases. This protein belongs to translation initiation factor 3 (eIF3) superfamily. It is involved in the regulation of cell cycle and likely to be a cellular cofactor for HIV-1 accessory gene product Vpr. [provided by RefSeq, Jul 2008] (NCBI Entrez Gene Database, 10980)

Set type: gene perturbation
Association: gene-gene perturbation associations by differential expression of gene A following perturbation of gene B
Measurement: gene expression by RNA-seq

Increased expression (363):
MTG2, WDR45, SNX15, CLMB, TBC1D9B, GABRR3, TMEM114, FEM1A, KCNN1, SLC41A3, OLFML2A, KIRREL3, PLXNB2, VWA5A, SCAMP4, STX10, FAM163B, SEMA3B, SETD1B, RYR3, ATG2A, TMEM52, PUS3, CAPN10, FEZF1,
PCDHGB7, SYBU, FADS3, HMSD, ADCY7, UBQLN2, MTMR4, STXBP2, CYB561D1, C6orf136, CDKN1B, TRIM41, FST, SMPD3, PXDNL, SLC37A4, HS3ST2, CFP, WASHC3, ZNF799, SPATA17, THAP11, MACIR, ZNF20, MPV17L2,
ENAH, ZNF664-RFLNA, DOK6, CTSH, PAPPA, AHDC1, ARID5B, EIF4E3, PKN1, SAP18, DMTF1, MAP7D1, CTDSPL, NT5C3B, ANKK1, ECSCR, KLRD1, ZBTB34, LYPD6B, NDST3, PDZK1, IFI6, LGI4, SMIM10L2A, SPOCK2,
TBC1D8B, ADAMTS5, LRRC8E, KIF24, TRMT61A, PDYN, VIPAS39, ANKRD24, EPAS1, CD96, CYB561D2, RCSD1, DDR2, CA13, SYCP3, MEF2D, LEFTY1, KAT5, ZSCAN22, PHKG1, TSC22D4, ADAMTSL4, HAS2, SUSD4, MMP11,
METTL22, NME5, CRIP2, C9orf153, ZNF888, ZNF354C, NUDT8, SYNGR3, DPEP1, CASP2, SPESP1, COLGALT2, VSTM2B, FREM1, ZNF454, LIPT1, IL6ST-DT, OTOG, TNFRSF11B, OPRM1, FKBP7, RIPK4, ZNF227, ZNF225, DUSP2,
XKR5, TRPA1, STAC2, GPSM3, ZBTB22, SLC60A1, PDIK1L, ASIC3, LRRC71, TMOD1, ZNF70, CRIPTO3, PRRT1B, PEX39, TMT1B, CCDC194, H4C11, ZNG1E, NPIPB2, TEX46, LRMDA, SCAND3, RTL5, H2BC12, PRXL2B,
ELAPOR1, ERBIN, KIAA0040, TOE1, PACSIN3, DAO, AKR1D1, FAM124B, SNX21, IRF7, C1orf87, SAXO5, TLE2, PLCXD2, PCDHA9, PLEKHO2, C17orf67, ZNF177, ZDHHC15, TIPARP, MAMSTR, ZNF780A, PRRG3, FPGT, BLNK,
MTMR10, THOC5, SH2B2, ZFP2, ZFP1, ZNF512B, PRR5, PRR4, ZIK1, SLC9A2, ZNF772, OVOL3, FLT3LG, SYK, DEPTOR, ARHGAP9, TMPRSS11D, ZNF699, DOHH, KIF6, SMIM24, ZNF783, RTBDN, KLF2, JAK3,
ZNF622, ERMAP, TAC3, LAIR1, CAMTA2, SLC47A1, OS9, ZFPM2, CD248, CGB7, CRYBB1, DLL1, AQP5, HSF5, ALDH1L1, HTR2B, WFIKKN1, STBD1, CCDC7, FRZB, EBF1, TMEM132E, SOWAHC, CLIC6, SLC14A2,
NLRC4, CDC20B, SLCO2A1, KCNS1, CAGE1, PCDHGA7, ZNF425, PHF23, AOAH, CYTH2, GPC5, STOM, C4orf36, POMT1, NBPF20, ZNF383, MAGEL2, ACTN3, ADCY6, CDC42EP1, DENND2D, GSDMD, ZNF112, GNE, MYO15B,
MYO15A, SEC14L6, FADD, HSPBP1, P2RX5, CNTD1, ZNF335, ZNF846, CRISPLD2, C2orf42, ARFRP1, SLC4A5, RBM20, SCUBE3, NRP1, RPGRIP1, SVOPL, ART5, TSPAN31, LONRF2, NPDC1, SPAG1, RASIP1, NR4A1, NPW,
ENC1, RNASE1, FEM1C, TRAF6, RHOC, ZFX, ABRA, TET2, ISLR2, MSRB3, LOXL4, ARL4D, ZNF266, ITIH5, HMX2, TMEM121, CDKN1C, ACTR5, WWC3, COQ6, GNAZ, TMEM200C, PTK6, MPZ, PRDM15,
LGALS3, RNF135, NPTX2, FBXL16, OVCH1, SPR, ZNF879, POLM, ZNF404, SLC5A5, ZBED3, CLPSL2, TNRC18, ANKRD13B, WBP2NL, STARD10, FUT1, EPDR1, PAQR7, SLC24A1, SLC24A5, IL1RAP, PIK3R5, RTN4RL2, CD302,
GUCD1, TGM2, UAP1L1, MMP12, SHISA3, KCNH3, ABCD1, SYCP2L, RASGEF1B, ARMC9, ZNF486, ZC3H18, EZR, TMEM14B, NKD1, RCOR2, RPS19BP1, RALGAPB, ETAA1, TOM1L1, PITPNC1, BEX4, CLN3, CHRNA5, CMTM6,
POLR2B, KPNA2, NAP1L1, CLTB, RBM15, PLEKHA3, IQGAP2, FNTB, NLE1, HTATIP2, YBX3, ZNF292, PDCD4

Decreased expression (232):
PDHB, ALDH6A1, INTS12, CNOT6, ZNF611, PI4K2B, HERPUD2, KHDC4, SLC35F5, TRAM2, DRAM2, TRANK1, UQCC6, ZMIZ2, HAPSTR1, ZER1, CEP57L1, CMC2, CEP76, PPP1R35, PAIP2B, SELENON, MED11, MIF4GD, TTC32,
PAAF1, ATXN7L3, PRMT8, ADM, ADAMTS1, CABLES2, GOLGA5, DNAH9, LMCD1, ZBBX, MICAL1, CHRM3, KCNC1, IFT172, PRRX2, MPI, ABHD5, TSNARE1, PCGF6, MTRR, LATS2, SPNS1, MZF1, MDFIC, CELSR1,
DERL2, SMIM10L1, MCAM, CFAP91, NADK2, MRC2, GPR137, TEX2, EOGT, MTMR14, FAM110C, RNF26, TMEM38B, EEF2KMT, GRAMD4, TP53I3, LINS1, LRATD2, NOTCH3, RTL8B, SLC8B1, C8orf34, EDC3, TNFRSF11A, PCDHA10,
PRKCG, FBXW10B, EPM2AIP1, CTBS, BBS2, TMEM62, PHF7, OGDHL, KRI1, SLC50A1, HMCN1, AEBP1, COQ4, CTU2, PRSS16, DDX25, TENT5A, TMEM68, RALGDS, NCALD, WDSUB1, ZDHHC12, RTL6, ESPL1, SNX1,
WDR53, ALG2, PRIMPOL, RNF121, ADIPOR2, TAC4, CPD, WDR77, ZNF789, NRK, GPD2, CGN, CDIPT, ASNSD1, TMEM161B, SMAD5, PHACTR4, BEND7, ZNF37A, SKAP2, SLC4A7, RGS3, C4orf46, PPP1R9A, CFL2,
COL4A6, FOXK1, PRR3, GABARAPL1, TSEN54, PPM1A, RMND5B, FBXO41, RABEP2, UTP23, ANKRD52, SIGIRR, RBM25, APAF1, NOP14, UCP2, FURIN, ZNF711, MEGF8, TUB, SMURF1, NUDT16L1, CRIPT, WASHC2C, GPR108,
NSD2, RELCH, MPG, CAPS2, ZNF670, MSL3, IFT81, ZNF286A, CCDC174, CLK2, TIMM44, SLC26A11, CLPB, PISD, NFS1, METTL21A, SVIP, MAN1A1, BABAM1, WASF3, WAPL, GPAT4, NDUFB3, EIF2B5, BAG2,
TMEM65, NRF1, DOCK5, NOLC1, WDFY3, DONSON, EFHD2, DCTN5, GPRIN2, SLC16A2, FBXL2, CEPT1, NR1H2, MCTP2, BRAT1, RIC1, ITM2A, DDB2, U2AF2, USP54, NSD1, FAM117B, ALPK3, HGSNAT, CHPT1,
PLAG1, ZNF568, DSC2, DOCK2, NCEH1, COQ7, ZFYVE27, ZW10, UNKL, FTSJ1, UNC5B, KAT14, EXOC7, ZNF275, LRRC37B, TTLL12, TAMM41, STX12, LEPR, MINDY3, GORAB, PORCN, NHLRC3, FAM20B, DHX8,
RGS6, DPH3, GLO1, PUM2, PPP1R10, CNOT10, MED6
